VSIG10L
Homo sapiens, CM4AI KOLF21J CRISPRi Gene Perturbation Atlas, Harmonizome

Up-regulated genes (225):
IL2RB, SCN3A, SLC5A9, CELA1, DNM1L, BCL2L11, CCDC87, CDKN2A, GSTO1, MTARC2, OIT3, SYTL4, INSM1, UBE2D3, CYP2A6, HMGCS2, TM4SF1, OPRK1, HSD17B6, MLANA, REC114, MAOA, TSSK6, FGF16, SLC46A3,
TRMT10C, MYH6, TAFA3, CNTNAP1, SCRT2, WFDC6, TGFA, GIPR, CILP, RAPGEF2, RHCG, FADS3, MOV10L1, NXPE1, LCP2, TNFSF13, DUOXA1, DFFA, CACNA2D4, FIMP1, NPFFR1, SURF2, SSUH2, SART1, NOTCH4,
TUBA4B, HEATR9, DHH, CALY, GOLGA8N, KIAA2012, OR13A1, KLK15, CXCL13, TMEM156, GPR61, ADGRA2, EXOC1L, AIPL1, GPRC5A, MSX1, ZDHHC7, NTRK1, TNFRSF12A, CDHR5, LYL1, LRRC70, SLC5A11, MIA, THEM6,
KLRF2, GNPAT, TPPP2, EIF4G3, PDZD9, RS1, CERKL, C11orf87, ADRA1B, MRPL44, KCND3, LPO, CFAP107, SNTN, CFAP65, NUDT3, SIGLEC11, LOC122539214, RPL26L1, ZBTB7A, PADI4, LVRN, TAS2R13, CPA2, CAPZA2,
HCK, CLEC7A, CX3CL1, SERPINA12, DERPC, PTPRQ, ATP2B3, IP6K3, SLC22A7, CPLX1, RNF11, SAFB, NXPE4, FITM1, CCDC92, SEMA6D, RSAD2, DRC7, CLN6, SBSN, FANCM, DGAT2, SPAG8, CLCA1, VARS1,
PCDHGA3, SLC39A4, SPMAP2L, NAE1, CLDN16, ZNF541, LRRC61, KLHL35, IFI16, GNPTAB, FOXI1, MMP12, PDE9A, TSN, MYH2, ZC3H12D, KCNK2, DNASE2B, RYK, PUM3, EFCAB9, MPP2, ZNF513, TM2D3, OLFM1,
CFAP141, KCTD11, MAJIN, SLC39A1, LTF, PRDM15, OR10A3, SPAG6, LINC02798, RUNX3, SIGLECL1, CIMIP6, KCNJ5, C10orf105, KCNMB1, ADGRG1, A1CF, EFHB, PMP2, CDK14, H3C13, GCNT3, KLHL40, DNAAF10, TMEM212,
DMBX1, CCDC116, PDE3A, CNTF, STARD6, EXOG, COMP, PHOSPHO1, SSTR1, F2RL1, OTOP1, POLD3, SLC4A9, RARS1, CHAD, NGB, ANP32E, SMAD7, FAM107B, HDIP1, SPATA25, JCHAIN, AQP6, PRSS21, ACE2,
SYCN, STARD3NL, RIMBP2, SPINK5, RABEP1, GRP, ZNF660, SHLD1, KLHL33, CIDEA, FGF21, TTC22, BCAR3, FAM81B, ZNF124, NMUR2, CIB4, RFPL3, RXFP1, APOL6, C1orf162, TRAT1, SPATA31H1, WNT9B, TM4SF20
